Gene list: BRD-K64424704
Species: Homo sapiens
Database: Harmonizome dataset LINCS L1000 CMAP Chemical Perturbation Consensus Signatures
Set type: small molecule perturbation
Association: gene-small molecule associations by differential expression of gene following small molecule perturbation
Measurement: gene expression by L1000 assay

Increased expression (215):
PDZRN3, SPG11, ABCG1, NLRP1, SMARCC2, METTL25B, FMOD, IFI16, FBLN1, SSPN, C1QTNF3, LRP4, TCF12, SPON2, NBL1, RGS20, TRAPPC11, PSMB8, ACVR1, ADGRG1, VPS50, RUFY2, ZNF532, ERBB3, COLEC12,
DPEP3, LAMA4, TBL1X, MEAK7, NDE1, MAGEA12, SKIC3, ZMYND8, SNAI2, BMPR1A, PRKD1, ZNF767P, ZNF112, DGKA, ROR2, TRPC1, DSG2, N4BP1, RHOQ, ADNP, ARHGEF2, FBXL7, PPIEL, RPA1, ZNF334,
PLA2G12A, GALT, DLX4, FAM186A, MYO3A, PTPRG, GPR171, POPDC2, UBE2L6, ZKSCAN7, DDX17, COCH, ZNF268, CTSL, TMCO6, APOD, STC1, TSC22D1, NPY2R, USP3, ROR1, LDB1, MANSC1, CLEC2D, THBS3,
IL26, SLC24A1, ULK2, RPGRIP1L, PSMB9, TUSC3, CT62, PATJ, IRF2, KERA, PIGB, IFT140, ZNF83, PTGS2, ANKRA2, RTL8A, S100A4, RELN, SEMA3C, NPR2, BTN3A3, UBASH3A, BHLHE41, TMEM258, ENAH,
EFS, ALG13, AHNAK, ORAI3, RECK, GABRR1, IQCH, SLC16A4, ATXN1, ZNF236, CORIN, BICC1, DUSP5, MRE11, RGL2, ST8SIA1, REV1, ACKR4, CASP4, RNF111, LRBA, MTMR7, PLA1A, P2RY10, RAB5B,
CLGN, FHIP2B, DNPH1, LAMA5, DCTD, WWP1, IRS1, IL27RA, TRAPPC13, MED14, NEK9, PPIE, EYA1, SPTLC3, ITPR3, MPPED2, MAGEC1, TM4SF1, IL2, PPEF2, COL16A1, CTSF, NOTCH2, DMP1, MTMR3,
ING4, RSF1, REC8, ATRX, NOTCH2NLA, FGF13, ADAMTS3, PHF14, BLVRA, NIT1, EFNB3, MED12, ATP6V0E1, ITGB5, GATAD1, SETBP1, EGLN3, ADGRG2, FOXF2, TMEM134, CSPG4, ORMDL2, LY75, IGF1R, SOX13,
KLHDC2, IDH1, TRPS1, TGFBI, ADAM8, SERPINB6, TMEM131, PSG3, RASL12, PDGFC, COA3, MLPH, HLA-DMA, PHLDA1, LRP1, CRIP1, NELFA, EML3, ABCC10, LY6E, MYO10, MED23, SLC38A6, EFNA5, HPN,
PLEKHA5, FAT1, HLA-DPA1, ECH1, CRTC3, LONP2, FGFR1, RASSF9, OR1E1, TBC1D12, SLC35E3, GALK2, ANXA4, CAVIN3, MFSD6

Decreased expression (261):
RPIA, ATP2B3, KPNA2, NEUROD6, ARPC5L, SLC7A2, KIFC1, GPR50, SYP, SPRING1, RAB14, CALB2, RAB35, TNFRSF10D, MSRA, RNASE3, ATOH1, KCNQ3, TNFSF18, RNF208, POU5F1B, DNASE1L3, GRIN1, CRYAA, PARM1,
MS4A3, LMTK2, NOCT, TAOK2, CLPTM1, ODC1, BIRC5, UTP3, RGS6, GPRC5D, SAA4, LGMN, GTF3C4, TUBB4B, ANXA6, DNAJC7, GET1, DEFA4, PRAMEF10, CASR, GJD2, GLRX5, SLC6A13, OLA1, HOXA5,
TUBB3, GLE1, ICOSLG, USP39, GSK3A, HOXA4, RTN3, TSLIG3A, MAX, TFAM, URB2, DLST, MOAP1, RNF138, CSTF3, CHAT, HPD, HS6ST1, HHEX, EPHA4, ATP1A3, AKIRIN1, SLC4A1, TMEM59L, BPI,
SYT2, UTP20, PLPBP, GABRD, OLFM1, SIGLEC5, AHSP, CNTN2, PSMC4, RBM14, GLRA2, RNASET2, DNAH6, ACKR2, USPL1, AGT, GPR52, REM1, NUDT21, CTSG, SLC8A2, KIF5A, PGLYRP1, CITED2, SLC17A5,
SAMD4B, TBCC, SRSF6, SERPINB8, IRF2BP1, NOX1, EIF2S1, GRK6, APLP1, SSR3, AGO3, MKI67, GRIN2C, BRSK2, SNRNP40, CADM3, PRPS1, ELOA, AIF1, UBE2S, MAPKAP1, RNASE2, TNNT2, CD2BP2, TEX13B,
SFPQ, CD5L, EYA3, SUB1, IKZF5, STMN2, HIF3A, RETN, TOMM20, AAMP, TG, PRG2, FGF22, USF2, SZRD1, PTP4A1, PKMYT1, DGCR5, ADCYAP1, YKT6, DAPK2, NHLH1, KRT9, SAE1, YY1,
DSCAM, DPF3, PTCRA, RPS6KB1, RNASE6, SNN, CPNE6, PPP6C, STMN4, RAB5C, UBE2M, EDA2R, GNG3, APOC2, RASA3, DDAH1, DBH, PIP5K1A, CCNP, TRIM25, CA5A, BMP8A, TMEM183A, KLHL29, NOL11,
SCAMP2, EPB42, EPX, HP1BP3, MCC, CALY, ATP13A2, ART4, SLC17A9, CERT1, AAK1, GABBR2, HAMP, GPD1, KCNQ1, TDG, STIP1, MEGF9, CCDC15, ORM1, FZD8, NIP7, MRPL4, FANCC, CIT,
TRIAP1, CACTIN, MTPAP, ANGPT4, CDV3, ACSM5, UBE2NL, TRIM37, CENPA, CUL3, SULT4A1, KMT5A, RBBP5, CAMP, DCLRE1B, PPP6R3, DDX51, GRB2, RCC1, CEACAM8, ALAS2, DHDDS, HOXA6, PRMT1, NOP16,
SMC6, WAS, INPP5J, COPS7B, TMCC2, EMC3, ZNF286A, CCT8, MYBL2, SERPINB10, TUSC2, RENBP, BEST2, ITIH2, ST7L, PADI2, KHDRBS3, NPDC1, PPP2R5E, LSM14A, NUDT3, CDK9, DDX39A, LSM12, MAP3K13,
USP14, PRG3, NDRG4, LSG1, COA7, CLASRP, BRINP2, ZER1, NXPE4, KITLG, MAST1
